MYL12B
Homo sapiens, CM4AI KOLF21J CRISPRi Gene Perturbation Atlas, Harmonizome

Up-regulated genes (256):
AAAS AANAT ABCA9 ACO1 ACSBG1 AMOTL2 APOL5 ARHGAP12 ASB9 ASTL ATOH1 ATP4B ATXN1 B4GALNT1 BCAT1 BGN BSND BTAF1 C8orf89 CA4 CA6 CABS1 CALHM1 CCDC71 CCIN
CCNB3 CD200R1 CD300LF CD33 CD48 CDCA5 CDKN2A CELA2A CENPV CERKL CETN2 CFAP418 CHRM2 CIST1 CLEC18C CLGN COX6A1 CPED1 CPM CPNE4 CRH CRIPTO3 CRYM CTXN2 CYP4F12
CYP7A1 CYSRT1 DCUN1D1 DDX53 DIPK2B DPYSL2 DPYSL3 DUOXA1 EEF2KMT EFCAB12 EGR2 EMILIN1 ENTHD1 EPCIP EPS15L1 ERAS ERMN ESPNL ETV3L FAM131C FAM209A FAM240A FAM240C FAM90A1 FBXO40
FCER2 FES FGF23 FOXL1 G6PC3 GABRA4 GABRA6 GALR3 GATA3 GCM2 GFPT2 GFRA3 GLE1 GLUD2 GLYAT GOLGA7B GOLGA8J GPER1 GPR50 GPRC5D GSG1 GUCY1A1 H3C13 HAPLN2 HEPN1
HIPK2 HOPX HPR HSPB2 HSPB9 IDH2 IER5 IL16 IL31RA IRF8 ISLR2 IZUMO1 JAML KCNA1 KCNA7 KCNH1 KL KLF15 KLHL29 KLHL41 KRT86 LCT LGSN LMOD3 LRFN2
LRRC23 LRRC31 LY96 LYG2 MAB21L2 MACF1 MAP3K7CL MAPK8 MGARP MICAL2 MLLT1 MPEG1 MPP4 MROH2B MRPS25 MS4A6A MSANTD2 MT1M MTHFS MTNR1B MXD1 MXD4 MYF6 NCCRP1 NEDD9
NEFM NKX6-2 NLRC3 NMU NOTCH2NLR NPAP1 NPIPB8 NREP NYX OGDHL OR13G1 OR2L2 OR7A17 OR9H1 OTOA PABPC1L2A PARVG PBX2 PCDHB10 PDIA2 PDILT PHOX2A PIWIL1 PKD2L1 PLA1A
PLGLB1 POPDC2 POU2AF1 PPP1R14D PPP1R27 PRAP1 PRR33 PRR4 PTCRA PTK6 PURA RASSF6 RCVRN RD3 REELD1 RFPL2 RGS8 RHOU RIN2 RNF17 RNF181 RNF224 RSU1 S100Z S1PR2
SCIN SCPPPQ1 SHE SHPRH SIL1 SLC17A8 SLC23A1 SLC24A5 SLC25A32 SLC2A2 SLC30A4 SLC30A7 SLC39A2 SLC45A3 SLC47A1 SLC5A8 SLX1A SLX1B SMCO3 SNAPC1 SPATA16 SPATA31G1 SPATA46 SPINT4 SPOCK2
SYNCRIP TACC2 TAF7L TAS2R13 TBX15 TEX36 TFPI2 TIMD4 TLE6 TMEM132E TMEM213 TMEM271 TMPPE TMPRSS11D TNNI2 TRAF5 TRMT5 TRPM1 TSGA10IP UBE2D3 VEZF1 VPS13C VWA3B VWA7 WFDC9
ZBTB42 ZC3H15 ZNF425 ZNF688 ZNF709 ZPLD1
